Organism: Rattus norvegicus
Source: Enrichr library DrugMatrix
Set type: genes differentially expressed in rat or human cells and tissues after a compound
Resource: https://ntp.niehs.nih.gov/drugmatrix/

Up-regulated or higher (270):
A2m, Abcb11, Acadm, Acly, Acox2, Acsl3, Acyp1, Adamts1, Adi1, Adora3, Adprs, Ahcy, Akap4, Akr1a1, Akr1d1, Ankrd13c, Apcs, Apoa2, Apoa5, Apoe, Arap1, Arhgef19, Asgr2, Tat, Atp1b1,
Atp5f1a, Atp5mc3, Atp5mf, Atp6ap2, Avpr1a, Btf3, Btg2, C13h1orf115, C1qa, C1qc, C2, Calm2, Carhsp1, Cavin3, Ccl6, Cd74, Cdc50a, Cdo1, Cela1, Cept1, Clpx, Cmbl, Cmpk1, Cnppd1, Comt,
Copa, Cops9, Cpb2, Cpeb4, Csrp1, Cth, Ctsf, Cul3, Cxcl12, Cxxc5, Cyb5a, Cyp1a2, Cyp2c6, Cyp3a18, Cyp7a1, Ddc, Ddx1, Depp1, Dhtkd1, Diaph1, Dio1, Dlc1, Dpyd, Dram2, Dync1i2,
Echdc2, Ei24, Eif5, Emc3, Ephx1, Ephx2, Etf1, Fabp1, Fabp7, Fads1, Farsb, Fcna, Fmo1, Fth1, G6pc1, Gars1, Gbe1, Gc, Gck, Gckr, Gdi2, Gjb1, Gk, Glod5, Gsr,
Gsta2, Gstt3, Hadh, Hao2, Hbs1l, Helz2, HIAT1, Hmga2, Hnrnpm, Hp, Htra1, Ibsp, Immt, Insig2, Itpa, Kat2b, Kgd4, Khk, Pnp, Kynu, Lamtor1, Lamtor2, Ldha, Ldhal1, Lipc,
LOC120101643, LOC302085, Lrp1, Lrpap1, Lypla1, Mal2, Maob, Marchf6, Mbd3, Mgst1, Micos10, Mogs, Mpc1, Mrpl15, Mrpl16, Mrpl17, Mrps33, Mrps35, Msmo1, Mtarc2, Nap1l4, Ndufa5, Ndufaf8, Nek7, Nfe2l2,
Nipsnap1, Nipsnap3a, Nlgn2, Npc2, Nqo1, Nr1h3, Nr1h4, Nrep, Nsdhl, Oaf, Pabir1, Pacc1, Pacsin3, Pbld1, Pcbp1, Pccb, Pck1, Pecr, Pet100, Pex5, Pgap6, Pgk1, Pigr, Pkdcc, Pkig,
Plbd2, Plk2, Pmvk, Pnrc1, Pc, Pon2, Popdc2, Ppa1, Prdx1, Psmb10, Psmb9, Psmd3, Psme1, Psmg1, Pyroxd2, Rab38, RGD1309362, RGD1564906, RGD1565889, Rmnd5a, Rnf128, Rnf19a, Rnf8, Rpl10, Rpl12,
Rpl39, Rpl6, Rps15, Rpsa, RT1-Da, Rtl8a, Sc5d, Sccpdh, Scp2, Sdhb, Sec11a, Sec22b, Serpina10, Serpina3c, Serpina3n, Serpind1, Sert1, Sf3b2, Shfl, Shmt2, Sigmar1, Skap2, Slc19a2, Slc22a1, Slc25a25,
Slc39a8, Slc40a1, Slco2b1, Smad5, Smagp, Snx5, Ssr2, Ssx2ip, St3gal6, Stac3, Stbd1, Stmp1, Stt3b, Sult1e1, Sult2a1, Tars1, Tent2, Tfrc, Tmem205, Tmem256, Tnfrsf9, Tob2, Tram1, Tsc22d1, Tsku,
Tspan12, Ttc13, Tubb4b, Txndc15, Tyrobp, Uba2, Ugdh, Upb1, Uqcrc2, Uso1, Usp38, Usp5, Vdac3, Vps29, Vps51, Yipf1, Ywhah, Zc3h15-ps3, Zfand6, Znrf1

Down-regulated or lower (330):
Fkbp11, Hsd3b7, Ca3, Fah, Ndufa3, Apoa1, Rbm8a, Itih4, Cldn3, Tmem176a, Pttg1ip, Srm, Dcxr, CES5, Lamp2, C5h1orf50, Enpp2, Eif2s1, Tm4sf4, Timm10, Timm13, Mrpl41, Washc3, Fmo5, Gstm1,
Mrps7, Trap1, Herpud1, Azgp1, C4bpa, Nr1i2, Inhbe, Hprt1, Grpel1, Sparc, Cmc1, Hand1, Vkorc1, Rnf10, Hpn, Acadvl, Gls2, Ndufb8, Amfr, Pgrmc1, Cbr4, Ndufb11, Haao, Hadhb, Ddx6,
Cuta, Csad, Hsd17b6, Psmc2, Cycs, Hmgcs1, Adh1c, Sult1a1, Mpst, Zfp354a, Pdia3, Slc10a1, Ugp2, Furin, Hacd2, Apoc1, Smim14, Tpt1, Urah, S100a16, Cdh17, Cox7b, Mpp1, Cd302, Klf9,
Rpl10a, Atp5mc1, Myd88, Cyp3a23-3a1, Ethe1, Atp5po, Sult1b1, Bcap31, P4hb, Adra2b, Slc2a2, Ppp4r3a, Il1rap, Acox1, Wbp1l, Mbl1, Ctss, Ivd, Cfi, Fbxw5, Polr2f, Mgat4b, Ebp, Npm1, Urod,
Mcrip2, Reep6, Esd, Iah1, Gnpnat1, Nsa2, Nherf1, Lcat, Rarres2, Ppp2r1b, Psma2, Ctsc, Dhrs3, Acp2, Ilk, Sod1, Rpl23, Rps19, Cnn3, Mst1, Hoga1, Hsd17b2, Fmc1, Ostf1, Nudt16,
Agpat2, Suclg1, Asgr1, Timm23, Slc25a20, Mrpl32, Sdc2, Sephs2, Rps5, Creg1, Decr1, Pgcka1, Snrnp25, Nit1, Nedd4, Ltap1, Tmem126a, Degs1, Cox14, Slc7a9, Acadl, Klkb1, HSD3B, Serping1, Gys2,
LOC498277, Prdx2, Tacr1, Fcgrt, LOC679725, Echs1, Glul, Inmt, Ndufb10, Hspa8, Cideb, Atp13a1, Slc37a4, Cpn1, Rbpms2, Hspe1, Atp5f1d, Pfkfb1, Prph, F5, Rps17, Acaa1b, Clu, Nme2, Masp2,
Sar1b, Fmo3, Gda, Jagn1, Tollip, Rab17, Fbp1, Bola1, Isca2, Rab11a, Ndufb5, Adtrp, C18h18orf32, Ces1e, Hspa5, Cyp2a2, Manf, Hacl1, Mrpl18, Vtn, Grhpr, Cyp2c11, Cad, Ankrd46, Psma5,
Acaa2, Selenow, Ftcd, Nit2, Mat1a, Puf60, Spp2, Cpt2, Prdx4, Slc38a3, C9, Rnaset2, Serpina3m, Tmem223, C4bpb, C1h19orf12, Serpina11, Alb, Rab29, Csde1, Psmb3, Eef1b2, Pfdn5, Slc25a10, Churc1,
Unc5a, Rbp1, Hsbp1, Bckdhb, Fbxo9, Pon1, Acsl1, Plg, Usp18, Cisd1, Naxd, Cp, Pah, Swi5, Cpt1a, G0s2, Usp2, Tmem97, Tbca, Rbm25l1, Dnajb9, Uox, Ak2, Tbpl1, Kdelr2,
Nedd8, Gdf15, Sdf2l1, Tmem14c, Erlin1, Mrfap1, Rcl1, Prodh2, Cyp2c22, Yrdc, Slpi, Cyp2e1, Akr1c3, Fh, Pdia4, Ces1c, Slc26a8, Babam2, Amacr, Eci3, Ncl-ps1, Tmbim6, Psmb2, Aadac, Aldh3a2,
Hrg, Snrpel1, Stap2, Xirp1, Desi2, Timm8a1, Snw1, Nupr1, Atp5pb, Idh3g, Ak3, Atp5mc2, Dus1l, Acads, Selenop, Plpp3, Rpl32, Commd6, Fgb, Baat, Arl1, Nudt7, Pemt, Naxe, Tcp1,
Rps20, Fetub, Sparcl1, Txnip, Acy1, Idi1, Gamt, Orm1, Psma6, Polr2i, Tmem218, Pdia5, Tm9sf2, Slc27a2, Pdk2, Mocs1, Slco1a1, Retsat, Glyatl2, Ran, Ugt2b15, Osgin1, SULT1C1, Acsl4, Wfdc2,
Gnmt, Ccs, Sds, Txndc12, Map2k5

Gene set: Acyclovir-330 mg/kg in Saline-Rat-Liver-0.25d
